# ZFP42 KD MOUSE GSE9978 CREEDSID GENE 1335

Organism: Mus musculus
Source: Enrichr library TF Perturbations Followed by Expression
Set type: genes differentially expressed after knockdown, knockout, mutation or overexpression of the named gene
Resource: http://www.ncbi.nlm.nih.gov/geo/

Up-regulated or higher (323):
Aard, Abce1, Abcg2, Abt1, Actl6a, Aggf1, Aimp2, Ak4, Anapc10, Ap1b1, Ap3s1, Aprt, Arcn1, Arl6ip1, Arpc2, Asah1, Asns, Atad3a, Atf1, Atp1b3, Atp5mc3, Atp5mf, Atp5pd, Atp5pf, Avpi1,
Bcap31, Bcat1, Birc5, Bmp4, Bms1, Bud31, C1qbp, Cacybp, Calcoco2, Calm2, Cbr4, Ccnb1, Cct3, Cct5, Cd9, Cdc20, Cdc5l, Cdyl2, Cep55, Cfdp1, Chchd4, Chordc1, Ciao2b, Ckap2, Cks2,
Clns1a, Clp1, Commd5, Cox4i1, Cox5a, Cox6a1, Cox6b1, Cox6c, Coxfa4, Cripto, Csde1, Cse1l, Csrp2, Cstf2t, Ctnnal1, Dazap1, Dcaf13, Ddx1, Dek, Dhx15, Dhx16, Dis3, Dnajc7, Dnajc8, Dnttip2,
Dppa2, Dppa4, Dpy30, E2f5, Eed, Eid2, Eif1ad, Eif2s2, Eif3d, Eif3e, Eif4a2, Eif4a3, Eif4e2, Esrrb, Ezh2, F2rl1, Fau, Fbl, Fbxo15, Fdx1, Fen1, Fkbp3, Fkbp6, G3bp2, Gabarapl2,
Gars1, Gcsh, Get3, Gins4, Gjb3, Glud1, Cycs, Gtf2b, Gtf2h1, Hacd2, Hat1, Hax1, Heatr3, Hmmr, Hnrnpa1, Hnrnpa2b1, Hnrnpk, Hnrnpu, Hsd17b12, Hsp90aa1, Hspa5, Hspa9, Hspb1, Iars1, Ifitm2,
Jarid2, Jpt2, Kars1, Kdm3a, Kif22, Kpna2, L1td1, Lamp1, Laptm4a, Leo1, Lmnb1, Lonrf1, Lrrc59, Lsm3, Mageb16, Mak16, Manba, Mcm2, Mcm7, MCTS2P, Mdh1, Mest, Morc1, Morf4l1, Mphosph6,
Mreg, Mrfap1, Mrpl12, Mrpl22, Mrpl23, Mrpl28, Mrpl39, Msh6, MT2A, Mylpf, Naa38, Naca, Nanog, Ncaph, Ndufa1, Ndufa12, Ndufa8, Ndufv2, Nfatc2ip, Nifk, Ninl, Nme1, Nme2, Nmt1, Nob1,
Noct, Nop10, Nop14, Nop56, Nop58, Nr0b1, Nsfl1c, Nudcd2, Nudt21, Nup107, Nup37, Nup88, Oaz1, Orc6, Oser1, Paip2, Pcna, Pdha1, Pex13, Pfn1, Pgap2, Pgls, Pik3cd, Plrg1, Pno1,
Pomp, Ppa1, Ppia, Ppp2ca, Ppp2r1a, Prmt1, Prpf8, Prps1, Psma2, Psma3, Psma5, Psma7, Psmb7, Psmc2, Psmc5, Psmd12, Ptbp1, Lars1, Pttg1, Qdpr, Rab1a, Rab5a, Rab5c, Rabggtb, Rad21,
Ramac, Ranbp1, Rars1, Rbbp7, Rbm45, Rbm8a, Rbmxl1, Rbpj, Rcl1, Rdm1, Rhebl1, Rnf187, Rnf4, Rnf7, Rpa1, Rpl10a, Rpl14, Rpl23a, Rpl26, Rpl3, Rpl32, Rpl39l, Rpl6, Rpn1, Rps25,
Rps5, Rps8, Rrm2, Rsl1d1, Ruvbl2, Sap30, Tdh, Sec61g, Senp3, Set, Sf3b5, Spp1, Shcbp1, Sirt1, Skp1, Slc25a20, Slc25a4, Slc25a5, Slc2a3, Smarca5, Smarcad1, Smu1, Snap47, Snhg3, Snhg6,
Snhg8, Snrpa1, Snrpd2, Snrpd3, Snrpn, Snu13, Snx2, Socs3, Sod2, Srsf5, Stmn1, Suclg1, Swi5, Tardbp, Tbca, Tbrg1, Tcerg1, Tcp1, Tdp2, Tex10, Tfg, Tfpi, Timm10, Timm23, Tipin,
Tmem64, Tomm5, Topors, Trim25, Tusc3, Ube2a, Ube2c, Ubr5, Uchl3, Upp1, Uqcr10, Uqcrb, Urb2, Usp1, Usp39, Uspl1, Utp3, Vbp1, Vdac3, Xpnpep1, Rad51, Ywhah, Zmym1

Down-regulated or lower (202):
Nedd4, Rpl15, Rpl10, Ptch1, Cdh1, H2az1, Ifitm1, Rps10, Rpl17, F3, Mdk, S100a6, Rps12, Gapdh, Anp32b, Rpl22, Atp5if1, Gnai2, Psma4, NR1I4, Sall1, Tpm4, Csrp1, Msn, Rpl27,
Ybx3, Lbr, B3gnt7, Ube2e1, Ywhae, Phlda2, Amotl2, Chmp1a, Rhob, Rpl13a, Actn1, Lgals1, Rps29, Gstp1, Rps27a, Sox2, Hint1, Phlda1, Romo1, Gng3, Magohb, Rpl7, Rpl37a, Pgam1, Capns1,
Lefty1, Basp1, Ago2, Nt5dc2, Hspd1, Twf2, Cfl1, Abracl, Tubb2b, Eif4g2, Ppp1ca, Hspa8, Acta1, Eif1, Id2, Hmgb2, Pcolce, Tpm1, Cald1, Pebp1, Rpl22l1, Tagln, Pcbp4, Prdx1, Rbck1,
Mcl1, Actr3, Sh3bgrl3, Ccn2, Nutf2, Chchd10, Rps20, Rpl34, Rps7, Calr, Fn1, Hdac1, Lats2, Dtymk, Cited2, Sgk1, Pdgfc, Gsta4, Smagp, Vasp, Fam169a, Fkbp9, Gga2, Sumo2, Tomm6,
Krt19, Hdgf, Pkm, Ppm1m, Bcat2, Rplp2, Bsg, Dusp1, Krt18, Thbs1, Isg20l2, Rplp0, Acta2, Serpinh1, Rps23, Rps19, Rps21, Trap1, Srsf1, Ewsr1, Tecr, Arpc3, Ubap2, Hnrnpa0, Eef2,
Lsm4, S100a11, Chtf8, Actb, Cnn2, Arhgdia, Atp6v0c, Eif5a, Septin9, Rpl12, Tuba1a, Cstb, Krt8, Hnrnph2, Tceal9, Arid1a, Klf2, Cct6a, Myl12b, S100a10, Anxa3, Mycn, Mlf2, Glul, P3h4,
Rheb, Pdcd5, Anxa1, Gnb2, Capn2, Bex1, Gemin4, Mtm1, Itga6, Cope, Bex3, Ndufv3, Rpl8, Cox5b, Id1, Dstn, Hnrnpul1, P4hb, Skil, Trh, Prdx2, Rpl4, Ech1, Smarca4, Zfp42,
Cdk4, Flna, Akap12, Phc1, Isyna1, Tmsb4x, Mrpl24, Armcx2, Chchd2, Igf2bp1, Actg1, Hck, Rpl36a, Vim, Ckb, Nucleolin, Paics, Elob, Utp4, Lin28a, Bzw1, Ireb2, Ddx39a, Pprc1, Tpi1,
Eef1b2, Bex4

Study: GSE9978
